Increased resistance to virus in BV-2, MNV (murine norovirus) 1 (CW3) 5.0 MOI
Mus musculus, BioGRID ORCS

Overexpression of the hit gene results in increased resistance to virus

Cells: BV-2 (Microglial Cell Line)
Setup: Virus Exposure, 10 Days, MNV (murine norovirus) 1 (CW3) 5.0 MOI
Phenotype: response to virus
Library: Caprano (CRISPRa, activation, dCas9-VP64)
Format: Pool, positive selection
Genes scored: 28
Analysis: Log2 Fold Change (L2FC)
Study: Sullender ME (2022), PMID 35972292

Hits (28):
- Trim7 (tripartite motif-containing 7): Log2FC 12
- Prdm1 (PR domain containing 1, with ZNF domain): Log2FC 9.22
- Tbx19 (T-box 19): Log2FC 2.48
- Cdkn1a (cyclin dependent kinase inhibitor 1A): Log2FC -0.665
- Eif2s3y (eukaryotic translation initiation factor 2, subunit 3, structural gene Y-linked): Log2FC -0.698
- Eif2ak2 (eukaryotic translation initiation factor 2-alpha kinase 2): Log2FC -0.727
- Ripk1 (receptor (TNFRSF)-interacting serine-threonine kinase 1): Log2FC -0.764
- Arhgap39 (Rho GTPase activating protein 39): Log2FC -0.837
- Ccne1 (cyclin E1): Log2FC -0.865
- Chmp1b2 (charged multivesicular body protein 1B2): Log2FC -0.941
- Cd44 (CD44 antigen): Log2FC -0.962
- Pmaip1 (phorbol-12-myristate-13-acetate-induced protein 1): Log2FC -1.06
- Mta2 (metastasis-associated gene family, member 2): Log2FC -1.08
- Vldlr (very low density lipoprotein receptor): Log2FC -1.09
- Dsc1 (desmocollin 1): Log2FC -1.18
- Obox6 (oocyte specific homeobox 6): Log2FC -1.18
- Lce3a (late cornified envelope 3A): Log2FC -1.19
- Bbc3 (BCL2 binding component 3): Log2FC -1.21
- Add1 (adducin 1): Log2FC -1.26
- Eif5a2 (eukaryotic translation initiation factor 5A2): Log2FC -1.3
- Ifnb1 (interferon beta 1, fibroblast): Log2FC -1.3
- Pabir1 (PP2A A alpha (PPP2R1A) and B55A (PPP2R2A) interacting phosphatase regulator 1): Log2FC -1.36
- Siglece (sialic acid binding Ig-like lectin E): Log2FC -1.37
- Rgs5 (regulator of G-protein signaling 5): Log2FC -1.38
- Pirb (paired Ig-like receptor B): Log2FC -1.41
- Rab2a (RAB2A, member RAS oncogene family): Log2FC -1.42
- Mlkl (mixed lineage kinase domain-like): Log2FC -1.45
- Lce1c (late cornified envelope 1C): Log2FC -1.45
